# C1orf226

Organism: Homo sapiens
Source: CM4AI KOLF21J CRISPRi Gene Perturbation Atlas, Harmonizome

Up-regulated genes (213):
CD300LF, IRGM, OR2AT4, LIN7A, NUSAP1, SHCBP1L, AKAP5, SPNS2, FSTL1, CSRP3, ADRB1, SEMA6D, PF4V1, IRX1, TMIGD3, NPR3, ITGB2, EEF1D, TXNDC12, PNMA8C, IRAG2, CAMK2B, LGALS2, USP50, LRRIQ4,
SSBP4, MIP, KIAA1210, TNFRSF25, KLF2, ITGA10, SERTM2, C3orf22, PAGE4, BTN1A1, RDH8, DNAI4, FAM43B, NCBP2AS2, ZFHX3, PAX4, CATSPERH, ASAH2, UBXN10, CHRNA1, IL22RA1, NPAS4, HBB, KCNAB2, RBKS,
MS4A6E, YY2, GPR50, EVPL, EIF4E1B, PSMC5, LAPTM5, AVPR1A, LRRC72, RFPL3, RGPD1, SMIM19, TCAP, GDF10, CRH, KIAA2012, GATA2, AADACL3, ALDH8A1, NEU4, POU5F1B, OTUD6A, FBXO11, CACNB1, TMEM25,
ACOT12, GDPD3, MROH5, ACOT1, IPPK, CASP4, FAM163A, MMP20, NHERF4, FAM153A, IL5, OR10A2, XK, CHCT1, HTRA4, TDRD6, SLC6A5, HAMP, CELA2A, SLC45A2, EDN2, UPK3B, KLF4, OR8D4, ITGA8,
ALDOB, PLSCR5, ASNSD1, ZNG1B, WDR12, ATRAID, ABCG5, SPMIP10, ZG16B, CTSO, TLR4, PFN4, AKR1B10, COL19A1, ZNF804B, ACKR5, DIPK2B, DMAC1, PODN, EPPK1, PDZD9, SLC6A17, RUMY4, HTR6, STING1,
PTP4A1, HTR5A, PARVB, DLEC1, SLC11A1, DNAH10, IL9R, FZD9, TIMD4, HDDC2, CATSPERZ, ASB4, SCN2B, AMBP, ZNF705A, TMEM139, C3orf80, CLDN7, SEC14L3, HBA1, QRFP, HES2, HUS1B, EIF4EBP2, LTB,
CELA3A, NCKAP1L, TEKT2, CDKN2A, TACR2, GLYATL3, VAX2, GPR22, TPPP2, ZFR, TNFRSF13B, LRRC43, TATDN2, ABCG8, NACA2, PIH1D2, BMP8A, PCDHA8, GABRA1, LRRD1, SCN4A, RRAS2, LAIR1, MYEOV, B4GALNT1,
C1QL2, EPHX1, CYP2A6, SERPINB7, ADGRE5, DPRX, TBC1D26, VMO1, GK5, THPO, UROC1, FUT5, DHRS9, AGAP2, ARNT, IL31RA, SLC4A1, BAG2, KRTAP4-11, EFCAB13, ERFE, OPALIN, ACE2, TMPRSS4, CALML6,
PRB4, S100P, C11orf91, MRC2, RBMXL3, CARNS1, ASGR2, DRD2, RAB44, SCNN1B, SGCA, SLC1A1, LOXL3
